# LJP006 LNCAP 3H-GDC-0941-0.12

Organism: Homo sapiens
Source: Enrichr library LINCS L1000 Chem Pert
Set type: genes differentially expressed after treatment with a drug or compound
Resource: https://clue.io/

Up-regulated or higher (24):
NOTCH2NLA VAV3 PAPSS2 NT5E FLRT2 TRD LDLR CASP1 MT1M H2AC6 SELENBP1 GRAMD1C RAC2 SPRY2 PDCD4 SPON1 CTDSPL TNFSF10 SFRP4 GHITM SESN1 GAS6 SSBP2 KDM3A

Down-regulated or lower (27):
ADI1 BACE2 BASP1 CADM1 CD24 COTL1 DKK1 DUSP2 GATA3 GNAS GYG1 HNRNPD IGFBP5 JMJD6 LTF MAT2A PFN2 PTGDS RRS1 S100A2 SLC20A1 SLC2A5 SPOCK1 TACSTD2 TNFRSF21
TSC22D2 UCP2
